copper sulfate-575
Homo sapiens, Enrichr library Old CMAP

Set type: genes differentially expressed after treatment with a drug or compound
Resource: http://www.broadinstitute.org/cmap/

Up-regulated or higher (100):
LOC100287927 HLA-DQB1 TLN1 MT1F CXCR4 STAT5A MT1G SRSF1 ZNF639 CHAC1 TUBA3C POMT1 PCOTH ADAM22 P2RY1 SORBS3 IFIT3 ULBP2 IGKV1D-13 LOC100129250 AQP8 CTTN MOB3B HOXD9 ZKSCAN5
MPZ CORT GRIN1 PRKCA VDR LDLRAP1 IFNA21 CYP2B7P RNFT2 MT1X BARX1 PARVA MVK TBL1X FKBP8 RNASE1 MCAM IGKC HOXB7 MAFF BLK BMPR2 APBA2 SNTG1 NRP2
TARBP1 CROCC CCPG1 BICD2 C14orf132 TP63 C8B SSTR4 MOGAT2 NPR2 PTGDS PDCD4 OR7E156P TNFRSF21 S1PR4 LINC00574 PYGM WNT2 FEM1B PLXDC1 FARP2 PSTPIP2 IRF8 KIR3DS1 TRAF6
TTLL4 APAF1 H3C12 PIDD1 CA9 MT1E PCDH1 FOSL1 EAF2 MT2A HMOX2 LIPE RAC2 MT1H VAC14 AHSP PRKAG2 LOC100129503 MFSD12 PLA2G4C HAP1 MT1HL1 FNDC11 SYNDIG1 TNXB

Down-regulated or lower (100):
- CCNL2 (cyclin L2)
- DSN1 (DSN1 component of MIS12 kinetochore complex)
- CLDN15 (claudin 15)
- CRB1 (crumbs cell polarity complex component 1)
- UNC93B1 (unc-93B1 regulator of TLR signaling)
- ARSB (arylsulfatase B)
- CNR2 (cannabinoid receptor 2)
- GATB (glutamyl-tRNA amidotransferase subunit B)
- TMEM165 (transmembrane protein 165)
- CDK18 (cyclin dependent kinase 18)
- C1orf159 (chromosome 1 open reading frame 159)
- ASAP1-IT1 (ASAP1 intronic transcript 1)
- SNX17 (sorting nexin 17)
- SETMAR (SET and mariner transposase domain methyltransferase)
- BNC2 (basonuclin zinc finger protein 2)
- SLC17A9 (solute carrier family 17 member 9)
- LTN1 (listerin E3 ubiquitin protein ligase 1)
- GIT1 (GIT ArfGAP 1)
- ZBTB39 (zinc finger and BTB domain containing 39)
- LATS1 (large tumor suppressor kinase 1)
- TOLLIP (toll interacting protein)
- NPTX1 (neuronal pentraxin 1)
- SULT4A1 (sulfotransferase family 4A member 1)
- PLD2 (phospholipase D2)
- GPR35 (G protein-coupled receptor 35)
- EPN1 (epsin 1)
- CEP85 (centrosomal protein 85)
- SMPD2 (sphingomyelin phosphodiesterase 2)
- DCP1A (decapping mRNA 1A)
- STARD5 (StAR related lipid transfer domain containing 5)
- UBE2NL (ubiquitin conjugating enzyme E2 N like (gene/pseudogene))
- CDC42BPB (CDC42 binding protein kinase beta)
- BBC3 (BCL2 binding component 3)
- EVPL (envoplakin)
- CDC42EP1 (CDC42 effector protein 1)
- GAL3ST4 (galactose-3-O-sulfotransferase 4)
- SLC67A1-AS (SLC67A1 antisense RNA)
- OR5I1 (olfactory receptor family 5 subfamily I member 1)
- MC5R (melanocortin 5 receptor)
- KIR2DL5A (killer cell immunoglobulin like receptor, two Ig domains and long cytoplasmic tail 5A)
- JRKL (JRK like)
- TENT5C (terminal nucleotidyltransferase 5C)
- FBXW12 (F-box and WD repeat domain containing 12)
- ADIRF (adipogenesis regulatory factor)
- FKTN (fukutin)
- TSPAN15 (tetraspanin 15)
- MT4 (metallothionein 4)
- PRY (PTPN13 like Y-linked)
- NRGN (neurogranin)
- INE1 (inactivation escape 1)
- YIPF1 (Yip1 domain family member 1)
- ZNF574 (zinc finger protein 574)
- CEP131 (centrosomal protein 131)
- SCUBE2 (signal peptide, CUB domain and EGF like domain containing 2)
- TEDC2 (tubulin epsilon and delta complex 2)
- AGRP (agouti related neuropeptide)
- GLMN (glomulin)
- ARHGEF6 (Rac/Cdc42 guanine nucleotide exchange factor 6)
- SIL1 (SIL1 nucleotide exchange factor)
- PRELID3B (PRELI domain containing 3B)
- RAP1A (RAP1A, member of RAS oncogene family)
- STAG3L1 (STAG3 cohesin complex component like 1 (pseudogene))
- ACADS (acyl-CoA dehydrogenase short chain)
- HINFP (histone H4 transcription factor)
- TCEA2 (transcription elongation factor A2)
- FAM76A (family with sequence similarity 76 member A)
- ITGA3 (integrin subunit alpha 3)
- SPMAP2 (sperm microtubule associated protein 2)
- MED31 (mediator complex subunit 31)
- KIR2DL3 (killer cell immunoglobulin like receptor, two Ig domains and long cytoplasmic tail 3)
- DLK2 (delta like non-canonical Notch ligand 2)
- CCDC7 (coiled-coil domain containing 7)
- IL2RB (interleukin 2 receptor subunit beta)
- PROP1 (PROP paired-like homeobox 1)
- LOC730227
- OVOL1 (ovo like transcriptional repressor 1)
- ARRB2 (arrestin beta 2)
- ZIC1 (Zic family zinc finger 1)
- SYNPO (synaptopodin)
- GNL1 (G protein nucleolar 1)
- FCGR1BP (Fc gamma receptor Ib, pseudogene)
- ANKZF1 (ankyrin repeat and zinc finger peptidyl tRNA hydrolase 1)
- OLFML2A (olfactomedin like 2A)
- PFKFB1 (6-phosphofructo-2-kinase/fructose-2,6-biphosphatase 1)
- SMARCD3 (SWI/SNF related BAF chromatin remodeling complex subunit D3)
- HTR3B (5-hydroxytryptamine receptor 3B)
- SPIB (Spi-B transcription factor)
- ECE2 (endothelin converting enzyme 2)
- CACNA1H (calcium voltage-gated channel subunit alpha1 H)
- BTN1A1 (butyrophilin subfamily 1 member A1)
- CYB5R2 (cytochrome b5 reductase 2)
- CD82 (CD82 molecule)
- CLBA1 (clathrin binding box of aftiphilin containing 1)
- MUC2 (mucin 2, oligomeric mucus/gel-forming)
- PGK2 (phosphoglycerate kinase 2)
- ASIP (agouti signaling protein)
- VPREB3 (V-set pre-B cell surrogate light chain 3)
- FBXO31 (F-box protein 31)
- KLHL3 (kelch like family member 3)
- STAC (SH3 and cysteine rich domain)
